Organism: Mus musculus
Source: Enrichr library RNAseq Automatic GEO Signatures Mouse
Set type: genes differentially expressed between conditions of a GEO RNA-seq study

Up-regulated or higher (250):
Acaa1b Acaa2 Acad10 Acadl Acadvl Aco2 Acot13 Acot2 Adcy3 Adm Adra1a Adrb1 Adtrp Afg1l Afg3l2 Agpat3 Akap1 Amacr Ampd3 Ano1 Apba3 Apoo Atad3a Atf5 Atp4b
Atp5f1a Atp5f1b Atp5f1d Atp5mf Atp5po Bmp8b Bst2 Btc Ca13 Cd274 Cdk6 Cdkn1a Cds1 Chchd10 Chchd3 Chkb Cidea Clic5 Clpx Cntfr Col27a1 Coq6 Coq8a Cox10 Cox4i1
Cox5a Cox5b Cox6a1 Cox6b1 Cox7a1 Cox7b Cox8b Cpn2 Cpne9 Cpt1b Crls1 Cs Cyc1 Ddo Ddt Decr1 Decr2 Dhcr24 Dlat Dlk1 Dlst Dnaja3 Dnajc15 Ebf2 Eci1
Ecsit Enc1 Esrrg Etfa Etfb Etfdh Fabp3 Fam98a Fdps Fh1 Fhod3 Fmc1 Fuom Gbp10 Gbp11 Gbp3 Gbp6 Gfm1 Ghitm Gja1 Gk Glt1d1 Gm10032 Gm10053 Cycs Gm10108
Gm13340 Gm43302 Gm6969 Gm7609 Gnao1 Gpd2 Gpi1 Grk3 Gzma H1f2 Hadh Hadha Hadhb Herc6 Hspa9 Idh2 Idh3a Idh3b Idh3g Ifi27 Ifi44 Immp2l Immt Impdh1 Irf7
Itpk1 Itpr2 Kcnk3 Kctd1 Kdg4 Khdrbs3 Ldhb Letmd1 Lrpprc Lyve1 Mab21l2 Mapt Mcrip2 Mecr Mims1 Mmd2 Mrpl42 Mrpl47 Mrpl55 Mrps2 Mtarc1 Mtfp1 Mtmr14 Mul1 Myo5b
Ndufa10 Ndufa12 Ndufa13 Ndufa5 Ndufa6 Ndufa8 Ndufa9 Ndufab1 Ndufb10 Ndufb11 Ndufb4 Ndufb4c Ndufb5 Ndufb6 Ndufb7 Ndufb8 Ndufb9 Ndufs1 Ndufs2 Ndufs3 Ndufs4 Ndufs7 Ndufs8 Ndufv1 Ndufv2
Ndufv3 Nectin2 Nfil3 Nol3 Npc1 Nrp2 Nudt15 Ogdh Otop1 Pank1 Pdhb Pdk2 Pdk4 Pfkl Phospho1 Phyh Pkm Plbd1 Plin2 Plin5 Pmvk Ppara Ppif Prune2 Ptges2
Reep6 Rilp Rnf141 Rnf144b Rnf152 Rnf182 Rtn4ip1 Samm50 Sdhb Sdhc Sdhd Sdsl Sh2d1b2 Sh2d4a Slc16a1 Slc19a1 Slc25a19 Slc25a20 Slc25a34 Slc25a42 Slc27a2 Slc2a5 Slc36a2 Slc4a4 Slc7a6
Sod2 Sucla2 Suclg1 Tesk1 Timm44 Timm50 Tinag Tmem65 Tmem79 Tomm40l Tuba8 Txnip Ube4b Uck1 Ucp1 Uqcc1 Uqcr10 Uqcrc1 Uqcrc2 Uqcrfs1 Uqcrq Vwa8 Xrcc6 Zfp768

Down-regulated or lower (250):
1700001J03Rik 4833420G17Rik Acp5 Acp6 Acta1 Adam33 Agtr1a Akr1c14 Aldh1a2 Amigo2 Angptl2 Ankrd23 Ano5 Apcdd1 Arfgap3 Arhgef25 Armcx1 Armcx3 Asb5 Atp2a1 Atp5mc1 Atp5mc3 Atp6-ps Azin2 B4galt4
Bach2 Baiap2l2 Bcar3 Bcat2 Cacng7 Camk1 Card14 Casp8 Casq1 Castor1 Cbx6 Ccdc8 Ccn5 Ccnd3 Cd200 Cd209c Cd209d Cd63 Cdc25b Cdc42ep2 Celsr2 Cers4 Ces1f Cfd Chrd
Chrdl1 Chst1 Chst12 Cimap1b Ckm Cks1b Clec4g Clmp Clstn2 Cmtm5 Cnr1 Cpe Ctps2 Ctsk Ctso Cxcl12 Cxxc5 Cygb Cyp2e1 Cyp2f2 D430019H16Rik Dbp Ddah2 Ddb2 Desi1
Dram1 Eef1a2 Efna4 Eid2 Elavl2 Eln Emp2 Epor Esam Fam110c Fam217a Fbxo27 Fbxo45 Ffar2 Fgf10 Fgf13 Fndc4 Gldc Gm13199 Gm20257 Gm3362 Gm3558 Gm8203 Gnal Gpat3
Gpc4 Gpr180 Gpt2 Gspt2 Gstm1 H1f10 Hdac11 Hebp1 Hmgn3 Hrc Hyal2 Ifi27l2a Igf1 Igfbp4 Igfbp7 Iglc1 Il11ra3 Inpp5j Itga2b Itm2a Izumo4 Jsrp1 Kcne5 Kcnh2 Kcnj14
Mpp1 Klhl2 Lox Loxl1 Lrg1 Lrrc4 Lrrc75a Lrrn2 Mansc1 Map7 Mapk12 Mcoln3 Mettl27 Mfng Mmp9 Morn4 Mpg Mxra7 Mybpc2 Mylk2 Nap1l5 Ncald Ncam2 Nnmt Nos3
Ear2 Nxpe5 Opn3 Osbpl6 P2rx1 Papss2 Pcdhb12 Peds1 Pepd Pgam2 Phgdh Phkg1 Phyhd1 Plpp3 Plppr3 Plscr3 Plxdc2 Pofut4 Polr2h Pon1 Ppp1r1a Prodh Prr16 Prss12 Prtn3
Prxl2b Psat1 Psen2 Ptch2 Pvalb Pwwp3a Pxmp2 Pygm Ramp2 Rasd1 Rasl11b Rcn1 Retn Rffl Rhbdl1 Rhbg Ripor3 Rsph9 Rtl8a Rtn2 Ryr1 Sbsn Scn4a Sec16b Selenom
Serpina1c Serpina3c Serpina3m Serpina3n Sh3glb2 Shisa4 Slc16a12 Slc1a3 Slc2a12 Slc5a6 Slc6a7 Slc6a8 Slc7a10 Smco4 Smim1 Spon1 Srpx2 St6galnac2 St6galnac5 Stc2 Stx2 Sufu Tcap Tceal9 Tcf7l2
Tchh Tm2d3 Tmem88 Tmem98 Tmt1b Tnnc2 Tnni2 Tnnt3 Tpm2 Tpsb2 Tpst1 Trdn Trp63 Tspan4 Ttc39c Txndc5 Unc45b Vnn1 Wfdc21 Xlr5c Yy2 Zdhhc2 Zfp385b Zfp467 Zfp61

Set: Ebf2 Recruitment Beige White GSE74366 1
Study: GSE74366
